# TWNK

Organism: Homo sapiens
Source: CM4AI KOLF21J CRISPRi Gene Perturbation Atlas, Harmonizome

Up-regulated genes (281):
ABHD14A, ACADL, ACTL10, ACTR1A, ACY3, ALDH1L1, ALDOB, ALOX15, AMDHD1, AMER2, AMIGO1, ANKRD62, ANXA2R, APLN, ARFRP1, ARHGAP20, ARHGAP29, ARSF, ASB17, ASCL5, ASPA, ATP8B1, ATPSCKMT, BACH2, BCAR3,
BOLL, BTBD1, BTNL2, C16orf54, C19orf67, C1orf146, C6orf58, C8G, C9orf43, CABCOCO1, CCDC198, CCDC9B, CD160, CDC20B, CDC42SE2, CDK20, CELA3B, CEP162, CERT1, CFAP57, CHADL, CISH, CLRN2, CLYBL, CNPY1,
COL4A6, CREB5, CTSW, CXCL2, CXXC4, CYLC1, CYP26C1, CYP8B1, DCDC2B, DLK2, DMTN, DRC7, DRD3, DTNA, EAF2, EBP, EEF1A1, ELF4, ENPP3, ERVW-1, EVI2A, FAIM2, FAM13C, FAM177A1, FAM240A,
FANCA, FCER2, FCRL5, FCRLB, FMO3, FNDC3A, FOXD1, FTCDNL1, GALNT5, GALR3, GAPDHS, GBX1, GDF10, GFI1B, GFRAL, GH1, GIMAP2, GJA9, GOLGA8H, GOLGA8K, GPR55, GPR62, GPR85, GPX5, GUCY2F,
GULP1, GYPE, H4C14, HAO2, HLA-G, HOGA1, IGF2, IL1R2, IL6, IRF9, IRX1, ISL1, ISLR2, ITIH2, KCND1, KCNG2, KCNK3, KCNT1, KLK3, KLRG2, KRTAP5-5, LAIR1, LANCL3, LAPTM4A, LEKR1,
LEP, LILRA5, LIPA, LIX1, LMNTD2, LRRC15, LRRC66, LSM1, LTBP2, LTC4S, LURAP1L, LYRM7, MADCAM1, MAMLD1, MAP1B, MAP2K5, MEIOB, MEOX1, MGAT4C, MISP3, MKRN3, MRPL28, MT1H, MTCL1, MYADML2,
MYH13, MYL10, MYMK, NANOS3, NAT16, NBPF10, NCAPG2, NDUFB7, NECTIN3, NEURL2, NFX1, NIM1K, NIPAL2, NOB1, NPFFR1, NPIPB15, NPIPB9, NPY2R, NRK, NTNG1, NTRK2, NWD1, NXPH4, OIT3, OR1L6,
OR1L8, OR2AG1, OR4F17, OR7D2, P2RX3, P2RY2, PANK2, PAQR9, PCDHA7, PCDHGB4, PDYN, PDZRN4, PENK, PHF24, PI15, PIK3C2G, PKD1L3, PLEKHA3, PLET1, PMP2, PRR29, PRSS41, PSAT1, PTGFR, PTPN7,
PTPRH, PXYLP1, RAB20, RAB3GAP1, RAPSN, RBFOX1, REXO4, RHOF, RNF113B, RNPEP, RPE65, RPL12, RPL13, RPL27, RPL3, RPL32, RPL5, RPL7, RPL7A, RPLP2, RPS16, RPS25, RPS7, RUFY4, RUNX3,
SAMD11, SCGN, SHCBP1L, SIGLEC11, SIRT4, SLC22A14, SLC24A5, SLC25A4, SLC25A45, SLC30A6, SLC47A2, SLC6A1, SLC6A17, SMCP, SNAPC3, SPATA46, SPOCD1, SRF, SST, STIL, SULT1A2, SYNE2, TAF13, TAS2R13, TBC1D21,
TCEAL3, TCF7L2, TDRKH, TENM2, TEX38, TF, TFAP2A, TGFB3, TGM4, THAP3, TLE5, TLNRD1, TLR5, TMEM100, TMEM150C, TMEM184A, TOPAZ1, TRAPPC2L, TRAPPC6A, TREML1, TREML2, TTC17, TUBGCP3, USP3, USP32,
VAX2, WNK4, YME1L1, ZNF208, ZNF568, ZNF843
